CPC004 HA1E 24H-sib 1893-10.0
Homo sapiens, Enrichr library LINCS L1000 Chem Pert

Set type: genes differentially expressed after treatment with a drug or compound
Resource: https://clue.io/

Up-regulated or higher (74):
- ABCA5 (ATP binding cassette subfamily A member 5)
- ADAP1 (ArfGAP with dual PH domains 1)
- AFF1 (ALF transcription elongation factor 1)
- AGER (advanced glycosylation end-product specific receptor)
- AHCYL2 (adenosylhomocysteinase like 2)
- AKT3 (AKT serine/threonine kinase 3)
- ALOX5AP (arachidonate 5-lipoxygenase activating protein)
- ANK2 (ankyrin 2)
- APOE (apolipoprotein E)
- ARHGAP25 (Rho GTPase activating protein 25)
- ARMC6 (armadillo repeat containing 6)
- ARPC2 (actin related protein 2/3 complex subunit 2)
- ASS1 (argininosuccinate synthase 1)
- ATF4 (activating transcription factor 4)
- ATOH1 (atonal bHLH transcription factor 1)
- ATP6V0E1 (ATPase H+ transporting V0 subunit e1)
- BABAM2 (BRISC and BRCA1 A complex member 2)
- BBS10 (Bardet-Biedl syndrome 10)
- BHLHE40 (basic helix-loop-helix family member e40)
- BMP3 (bone morphogenetic protein 3)
- BPNT1 (3'(2'), 5'-bisphosphate nucleotidase 1)
- C6orf62 (chromosome 6 open reading frame 62)
- CACNB2 (calcium voltage-gated channel auxiliary subunit beta 2)
- CAV1 (caveolin 1)
- CAV2 (caveolin 2)
- CD33 (CD33 molecule)
- CD40 (CD40 molecule)
- CD81 (CD81 molecule)
- CFLAR (CASP8 and FADD like apoptosis regulator)
- CGGBP1 (CGG triplet repeat binding protein 1)
- CRX (cone-rod homeobox)
- CTNNA1 (catenin alpha 1)
- DLGAP2 (DLG associated protein 2)
- DNAJA2 (DnaJ heat shock protein family (Hsp40) member A2)
- DOC2A (double C2 domain alpha)
- DSN1 (DSN1 component of MIS12 kinetochore complex)
- EIF4E2 (eukaryotic translation initiation factor 4E family member 2)
- EIF4EBP2 (eukaryotic translation initiation factor 4E binding protein 2)
- EPRS1 (glutamyl-prolyl-tRNA synthetase 1)
- ESR1 (estrogen receptor 1)
- HNRNPDL (heterogeneous nuclear ribonucleoprotein D like)
- HPCAL4 (hippocalcin like 4)
- HRH3 (histamine receptor H3)
- IFNA14 (interferon alpha 14)
- IFT81 (intraflagellar transport 81)
- IL16 (interleukin 16)
- IL6ST (interleukin 6 cytokine family signal transducer)
- ITCH (itchy E3 ubiquitin protein ligase)
- KAZALD1 (Kazal type serine peptidase inhibitor domain 1)
- KCND3 (potassium voltage-gated channel subfamily D member 3)
- KCNH6 (potassium voltage-gated channel subfamily H member 6)
- KCNK5 (potassium two pore domain channel subfamily K member 5)
- KPNB1 (karyopherin subunit beta 1)
- KRT5 (keratin 5)
- LFNG (LFNG O-fucosylpeptide 3-beta-N-acetylglucosaminyltransferase)
- MAP2K2 (mitogen-activated protein kinase kinase 2)
- MFSD1 (major facilitator superfamily domain containing 1)
- NOP14-AS1 (NOP14 antisense RNA 1)
- NPDC1 (neural proliferation, differentiation and control 1)
- NRF1 (nuclear respiratory factor 1)
- NRSN2 (neurensin 2)
- NRTN (neurturin)
- NUDT7 (nudix hydrolase 7)
- OR7C1 (olfactory receptor family 7 subfamily C member 1)
- PARD6B (par-6 family cell polarity regulator beta)
- PYY (peptide YY)
- SPICE1 (spindle and centriole associated protein 1)
- ZNF287 (zinc finger protein 287)
- ZNF365 (zinc finger protein 365)
- ZSCAN2 (zinc finger and SCAN domain containing 2)
- ZSCAN5A (zinc finger and SCAN domain containing 5A)
- ZWINT (ZW10 interacting kinetochore protein)
- ZXDB (zinc finger X-linked duplicated B)
- ZXDC (ZXD family zinc finger C)

Down-regulated or lower (159):
CYP2A6, CD36, DNMT3L, TMED10, CHRNG, CRBN, L1CAM, ZPBP, ACTG1, SLC30A10, GNS, ZNF839, AGPAT1, STAMBP, GPR153, EGR1, ALDH3A2, FFAR2, EIF3M, DYRK1B, PPP2R5D, DCUN1D4, BCLAF1, RPL18, CIAPIN1,
DCAF11, PPP1R14B, ADSS2, ERAL1, SIKE1, CREM, ZRSR2, BCL7B, LHFPL6, DTX2, CA12, PLSCR4, ZYX, PPFIBP1, AKTIP, CD7, SLC3A2, NKAPD1, CIZ1, C6orf47, SRPK3, TANC2, LINC03124, PYY, ZNHIT1,
CLEC16A, ZNRF4, DZIP1, CEACAM5, PPP4C, CALM1, TMF1, ALB, CDC42EP1, MNAT1, SLC38A6, CDHR1, PNKP, SSTR3, RRP8, APC2, GTF2E2, CTAG2, ARPC4, DAPK1, GRID2, ZP2, MYO10, EDN2, GNB5,
TAFAZZIN, GNL3L, ALDH7A1, GRM4, ADCY2, L1TD1, DCK, SLC22A1, RNASEH2A, TMEM109, ZSCAN12, PXN, LCOR, POLR1HASP, MCUR1, BUB1, FDFT1, ABCG1, NPEPL1, RPA1, ABCC8, BLVRA, ACRV1, AP3D1, PLA2G15,
PLXNA1, KLHL22, FBXO11, N4BP2L2-IT2, CDKL3, RFPL2, ADSL, R3HDM4, ARHGAP35, ZNF93, FAM20B, THAP11, API5, PODXL, NUP133, ASPH, RREB1, SLC29A1, CENPQ, BBOX1, CLEC7A, IL17RC, PPARG, CDC23, KLK13,
GRIP2, XBP1, CREBBP, NUP62, TMEM8B, RFX1, ANK1, REEP4, NOTCH1, AKT1, SLC5A6, CYP2E1, SNCA, FERMT2, ARHGAP33, ADH5, P4HA2, ARMC9, EIF5A, DRAM1, CHRDL1, CHRNA9, LOXL3, GABBR2, NET1,
LRFN4, GRK4, GAR1, ANXA11, ABCC6, GOSR2, RIMS2, CBLB, AMOT
